Gene list: enoxacin-1597
Species: Homo sapiens
Database: Harmonizome dataset CMAP Signatures of Differentially Expressed Genes for Small Molecules
Set type: small molecule perturbation
Association: gene-small molecule associations by differential expression of gene following small molecule perturbation
Measurement: gene expression by microarray

Increased expression (99):
- TANK (TRAF family member associated NFKB activator)
- RPL7 (ribosomal protein L7)
- ATP9B (ATPase phospholipid transporting 9B)
- PIK3R1 (phosphoinositide-3-kinase regulatory subunit 1)
- PPP1CB (protein phosphatase 1 catalytic subunit beta)
- PAPOLG (poly(A) polymerase gamma)
- PPP1R16B (protein phosphatase 1 regulatory subunit 16B)
- HIRA (histone cell cycle regulator)
- ZFX (zinc finger protein X-linked)
- TMED7 (transmembrane p24 trafficking protein 7)
- TLK2 (tousled like kinase 2)
- CAST (calpastatin)
- RPS2 (ribosomal protein S2)
- PAQR3 (progestin and adipoQ receptor family member 3)
- CD164 (CD164 molecule)
- SMAD7 (SMAD family member 7)
- SCAF4 (SR-related CTD associated factor 4)
- REL (REL proto-oncogene, NF-kB subunit)
- RGS1 (regulator of G protein signaling 1)
- FSCN3 (fascin actin-bundling protein 3)
- ERAP1 (endoplasmic reticulum aminopeptidase 1)
- NDRG2 (NDRG family member 2)
- LUC7L3 (LUC7 like 3 pre-mRNA splicing factor)
- YRDC (yrdC N6-threonylcarbamoyltransferase domain containing)
- ZNF142 (zinc finger protein 142)
- RIOK3 (RIO kinase 3)
- ALAD (aminolevulinate dehydratase)
- ITM2B (integral membrane protein 2B)
- IRAK3 (interleukin 1 receptor associated kinase 3)
- RALB (RAS like proto-oncogene B)
- LOC202181
- SEC23B (SEC23 homolog B, COPII component)
- NSDHL (NAD(P) dependent 3-beta-hydroxysteroid dehydrogenase NSDHL)
- PPP2R5C (protein phosphatase 2 regulatory subunit B'gamma)
- ZNF83 (zinc finger protein 83)
- DENND4A (DENN domain containing 4A)
- ATP11B (ATPase phospholipid transporting 11B (putative))
- NACA4P (NACA family member 4, pseudogene)
- AZI2 (5-azacytidine induced 2)
- KTN1 (kinectin 1)
- ZBTB22 (zinc finger and BTB domain containing 22)
- LRP12 (LDL receptor related protein 12)
- CS (citrate synthase)
- PHLDA1 (pleckstrin homology like domain family A member 1)
- APP (amyloid beta precursor protein)
- FN1 (fibronectin 1)
- MCTP1 (multiple C2 and transmembrane domain containing 1)
- YWHAQ (tyrosine 3-monooxygenase/tryptophan 5-monooxygenase activation protein theta)
- ADK (adenosine kinase)
- KLHL20 (kelch like family member 20)
- IDS (iduronate 2-sulfatase)
- MINDY1 (MINDY lysine 48 deubiquitinase 1)
- PDE3B (phosphodiesterase 3B)
- LAMP2 (lysosome associated membrane protein 2)
- SOAT1 (sterol O-acyltransferase 1)
- SMARCA5 (SNF2 related chromatin remodeling ATPase 5)
- GPR183 (G protein-coupled receptor 183)
- UBE2D1 (ubiquitin conjugating enzyme E2 D1)
- ANKRD12 (ankyrin repeat domain 12)
- CSTF1 (cleavage stimulation factor subunit 1)
- GIMAP5 (GTPase, IMAP family member 5)
- SLC25A24 (solute carrier family 25 member 24)
- ZNF518A (zinc finger protein 518A)
- DPYD (dihydropyrimidine dehydrogenase)
- KIFC1 (kinesin family member C1)
- ZNF217 (zinc finger protein 217)
- OGFRL1 (opioid growth factor receptor like 1)
- PTP4A1 (protein tyrosine phosphatase 4A1)
- RABGGTB (Rab geranylgeranyltransferase subunit beta)
- BBS10 (Bardet-Biedl syndrome 10)
- CBLL1 (Cbl proto-oncogene like 1)
- NBPF10 (NBPF member 10)
- CYB5A (cytochrome b5 type A)
- CDC42BPA (CDC42 binding protein kinase alpha)
- CDCA3 (cell division cycle associated 3)
- SLC35A3 (solute carrier family 35 member A3)
- RP2 (RP2 activator of ARL3 GTPase)
- ATXN7 (ataxin 7)
- EID1 (EP300 interacting inhibitor of differentiation 1)
- SKIC3 (SKI3 subunit of superkiller complex)
- REST (RE1 silencing transcription factor)
- SMC2 (structural maintenance of chromosomes 2)
- KDM6A (lysine demethylase 6A)
- PAM (peptidylglycine alpha-amidating monooxygenase)
- RNF170 (ring finger protein 170)
- MINDY3 (MINDY lysine 48 deubiquitinase 3)
- SNX11 (sorting nexin 11)
- RPS6KB1 (ribosomal protein S6 kinase B1)
- RABGEF1 (RAB guanine nucleotide exchange factor 1)
- PLA2G12A (phospholipase A2 group XIIA)
- RWDD3 (RWD domain containing 3)
- JUN (Jun proto-oncogene, AP-1 transcription factor subunit)
- KLHL7 (kelch like family member 7)
- SOD2 (superoxide dismutase 2)
- MTMR6 (myotubularin related protein 6)
- WSB1 (WD repeat and SOCS box containing 1)
- WASF1 (WASP family member 1)
- CR1 (complement C3b/C4b receptor 1 (Knops blood group))
- TK2 (thymidine kinase 2)

Decreased expression (98):
ARPC1A, P2RY2, TPCN1, ASB13, MOGS, SPX, CHST10, TUBB3, INPP5E, ADAT1, LTB, IL2RB, BCL7B, CEP170B, ATAD2B, FOS, CER1, PPIEL, EIF2AK2, MBTD1, ACVR2A, TRPV2, CHRNA6, MPI, NPDC1,
SRRD, XDH, CD151, OR2C1, GSS, SLC10A1, FMO4, TFPT, ZNF529, FICD, MX1, TRAPPC12, PADI1, AAAS, FAM50B, ARFGAP1, UBE2NL, LINC00312, MCC, CST3, CHAC1, A1CF, STARD8, ZNF768, TUBA3C,
THAP7, EXD2, UNC13B, SLC9A1, ATG2A, HTR6, KRT38, GRPR, SASH3, POP1, MADCAM1, DNAJC1, ATAT1, ATG4A, EPX, ZKSCAN4, GTPBP6, NUP93, LCT, COLGALT2, PCDHGB5, ADGRA3, RWDD2B, LMAN2L, VPS28,
BCL7C, SELP, FAM168B, APOBR, SDF2L1, C6orf47, GPR27, PRKRIP1, CRADD, ABHD18, DRD5, NHEJ1, USB1, GGTLC1, MRPS34, MXRA8, CCZ1, ZC3H3, RAB3IL1, CEP70, ARHGAP11A, NXT1, KCNS1
